C1ORF141
Homo sapiens, Enrichr library LINCS L1000 CRISPR KO Consensus Sigs

Set type: genes differentially expressed after knockdown, knockout, mutation or overexpression of the named gene
Resource: https://maayanlab.cloud/sigcom-lincs/#/Download

Up-regulated or higher (240):
AKR1C3, PPM1B, CEBPA, PRKACB, TXNIP, RNF144A, INSIG1, VCAM1, ZBTB18, LY86, PLCB1, RERE, ABCB6, DYNLT3, PRDX2, PIK3R1, RAD51C, HOXC6, ZDHHC4, DSE, C1R, SERPINF1, KYNU, TMEM38B, TBC1D16,
KANK2, MAT2A, SIAH2, TIMM17B, SACM1L, ZNF329, FANCL, RXRA, ECHDC2, RARRES1, PCSK1, FBXL5, TLN1, SLC44A4, MAGED1, HSPB1, DCXR, ANXA6, AKR1C2, UBP1, MAP2K2, CCL19, THOC7, OSBPL8, INPP5A,
TLE5, SFRP4, RARRES2, UBE2S, ELK3, HLA-DPB1, SIDT1, TMEM14B, APLP2, SLC35A3, PLSCR3, CRIP2, MXRA7, CD300A, DCK, STUB1, RAMP1, COL6A2, MCOLN1, COPS7A, SLIT2, ACSL1, STK26, TMEM134, DGKZ,
PHYH, DCN, ZDHHC6, AKAP8L, MICU2, TSPAN6, SRC, MAD1L1, CYBA, ELP5, NUSAP1, SLC2A4RG, MAP3K5, WFDC2, NR2F1, BCL7B, GPX1, MYCL, VCAN, CCDC92, KRT19, NAPA, GCHFR, CPVL, LUM,
CTSZ, TFF1, PPP1CA, LTBP3, ING3, FAAH, CRY1, MYB, FIS1, RBM38, TOP2B, GNG10, PLA2G2A, EHBP1L1, CHN2, RAD9A, ALG6, MAZ, CHRDL1, SLC19A2, NEK2, AKR7A2, DMTN, LSM2, ALDH1A1,
CLGN, DNAJC12, UBE2M, SLC27A5, LIPT1, ARB2A, CHMP3, MPPED2, AGR2, CADPS2, PRKAR2B, ARHGAP4, KCNN2, SPEN, ITGB3BP, SSX2IP, GATA2, TNFAIP8, TMEM106B, TXNDC9, AMD1, MS4A6A, SP3, ELOVL6, R3HDM4,
PLPP1, FAM3C, SYNE1, ANKRD49, KCND3, P4HTM, TMX4, PCP4, RPS4Y1, CCNB2, TMEM158, TOX3, ATP2B1, UBL3, TRAPPC3, VOPP1, LEPR, EXOSC4, NME3, OTUD3, LGALS1, POLR1D, THYN1, RNF43, CHIC2,
XYLT1, EMX2, ASPSCR1, CCDC85B, MYO5C, GNPTAB, WTAP, STEAP1, MLF1, DACH1, AKAP7, FADS2, MACROD1, C1S, SC5D, RPS6KC1, SPON2, CDC20, CLEC11A, CAPZA2, MS4A4A, SLC37A4, SPRED2, GSTT1, LZTFL1,
SCYL3, FAP, HGSNAT, GTF2H5, CDKN3, NDN, FBXO3, THY1, GNA14, ANKRD10, GALNT3, IGF1, PRKCB, ACAT1, ANGEL2, PKN1, LGR5, PLAAT1, CST3, ATMIN, PCCA, TRAPPC4, HOOK2, NPTX2, KDM5D,
HMGB1, THAP12, MIOS, ATP5F1D, EPCAM, SESN1, TARDBP, DEPTOR, SKP2, EFHD2, LBR, NSMF, PFKL, CTSO, ZNF443

Down-regulated or lower (247):
ABLIM1, ACKR3, ACLY, ACTG2, ADM, ADO, AHCYL1, AHNAK2, AHSA1, AK4, AKR1B10, ANOS1, ANXA1, ANXA3, AQP1, AQP3, ARHGDIB, ATF3, AUTS2, BCAR3, BCAT1, BMP2, BPI, C3, CA12,
CA2, CALML3, CALML5, CAV1, CD55, CD74, CDA, CDSN, CEACAM6, CHST15, CLC, CLCA4, CLEC2B, CLEC5A, CLIC5, CLTB, COG7, CPA4, CRABP1, CRCT1, CRELD2, CRIM1, CRYAB, CSRP2, CST6,
CSTA, CXADR, CXCL14, CXCL2, CXCL8, CYP4B1, DAXX, DDX21, DEFA4, DEFB1, DEFB4A, DHRS9, DKK1, DNAJA1, DNAJA3, DSC3, DSG1, DSG3, ECM1, EDN1, EFEMP1, EFHD1, EGR2, EMP1, EZR,
F2RL1, F3, FABP4, FABP5, FAIM, FBXL12, FCGBP, FGFBP1, FN1, FNDC3B, FXYD3, GABPB1, GABRP, GATA6, GBP1, GJA1, GPRC5A, HAL, HBEGF, HERPUD1, HEY1, HOPX, HSP90AA1, HSPA1A, HSPA5,
HSPA6, HSPA9, HSPB8, HSPD1, HSPH1, HTRA1, IFI27, IFI44L, IFI6, IFIT1, IFIT3, IGF1R, IL1R2, IL1RN, IL33R, INHBB, ISG15, IVL, JUP, KCNJ15, KLF4, KLF5, KLF6, KLF7, KLK10,
KLK11, KLK5, KLK7, KRT1, KRT13, KRT14, KRT16, KRT17, KRT23, KRT5, KRT6A, KRT6B, KRT81, LAMB3, LAMP3, LAPTM4B, LEPROT, LGALS4, LIF, LOXL2, LPL, LRRC17, LRRFIP1, LYPD3, MALL,
MCAM, MCL1, MCTP1, MECOM, MGLL, MICB, MKNK1, MMP1, MMP10, MS4A12, MTUS1, MX1, MXI1, MYO1B, MYOF, NLRP2, NOLC1, NRG1, NT5E, NTRK2, NUDT9, OLFML2A, ORC1, PADI2, PAPSS2,
PCSK5, PFKFB3, PI3, PLA2G4A, PNMA2, POSTN, PPL, PRAME, PRSS23, PTGER4, PTHLH, PTK2, PXDN, RAB11FIP1, RASSF2, RBMS1, RCBTB2, RFTN1, RGCC, RGS20, RIPK2, RNASE1, RRAD, RTN2, S100A12,
S100A2, S100A7, S100A8, S100A9, SCGB2A2, SERPINB2, SERPINB3, SERPINB5, SFN, SGK1, SHB, SIK1, SLC16A1, SLC22A4, SLC2A5, SLPI, SOX9, SP100, SP140L, SPINK5, SPRR1A, SPRR1B, SPRR2B, SPRR3, SRGN,
STC2, SUPV3L1, SWAP70, TACSTD2, TFRC, THBD, TIMM22, TM4SF1, TMEM140, TNFSF10, TPD52, TREM1, TRIM29, TSPAN3, TUBA4A, UBAP2, WSB1, WWC1, ZC3H7A, ZG16, ZNF232, ZNF395
